BRD-K90382497_GW-843682X_HME1_3_h_3.33_um
Homo sapiens, Harmonizome dataset LINCS L1000 CMAP Signatures of Differentially Expressed Genes for Small Molecules

Set type: small molecule perturbation
Association: gene-small molecule associations by differential expression of gene following small molecule perturbation
Measurement: gene expression by L1000 assay

Increased expression (46):
- 1060P11.3
- ATF3 (activating transcription factor 3)
- ATF4 (activating transcription factor 4)
- ATP8A1 (ATPase phospholipid transporting 8A1)
- BCL3 (BCL3 transcription coactivator)
- CADM1 (cell adhesion molecule 1)
- CD83 (CD83 molecule)
- COL9A3 (collagen type IX alpha 3 chain)
- COMP (cartilage oligomeric matrix protein)
- CSAD (cysteine sulfinic acid decarboxylase)
- CXCL8 (C-X-C motif chemokine ligand 8)
- DNAJB2 (DnaJ heat shock protein family (Hsp40) member B2)
- DUSP5 (dual specificity phosphatase 5)
- EHD1 (EH domain containing 1)
- FOSB (FosB proto-oncogene, AP-1 transcription factor subunit)
- G0S2 (G0/G1 switch 2)
- GADD45A (growth arrest and DNA damage inducible alpha)
- GADD45B (growth arrest and DNA damage inducible beta)
- GOLGA8A (golgin A8 family member A)
- GOLGA8B (golgin A8 family member B)
- ICAM1 (intercellular adhesion molecule 1)
- IFI6 (interferon alpha inducible protein 6)
- IGFBP2 (insulin like growth factor binding protein 2)
- IL1B (interleukin 1 beta)
- IL1R1 (interleukin 1 receptor type 1)
- IRF1 (interferon regulatory factor 1)
- KLF10 (KLF transcription factor 10)
- KRT19 (keratin 19)
- MAMLD1 (mastermind like domain containing 1)
- MT1M (metallothionein 1M)
- MX1 (MX dynamin like GTPase 1)
- PAN2 (poly(A) specific ribonuclease subunit PAN2)
- PLAUR (plasminogen activator, urokinase receptor)
- PPP1R15A (protein phosphatase 1 regulatory subunit 15A)
- RELB (RELB proto-oncogene, NF-kB subunit)
- RPL10 (ribosomal protein L10)
- RSRP1 (arginine and serine rich protein 1)
- S100B (S100 calcium binding protein B)
- SDC4 (syndecan 4)
- SRSF7 (serine and arginine rich splicing factor 7)
- STX1A (syntaxin 1A)
- TFPI2 (tissue factor pathway inhibitor 2)
- TNFAIP6 (TNF alpha induced protein 6)
- TSC22D3 (TSC22 domain family member 3)
- TWIST1 (twist family bHLH transcription factor 1)
- WSB1 (WD repeat and SOCS box containing 1)

Decreased expression (42):
- AGT (angiotensinogen)
- AGTR1 (angiotensin II receptor type 1)
- AKR1C2 (aldo-keto reductase family 1 member C2)
- ASCL1 (achaete-scute family bHLH transcription factor 1)
- BBOX1 (gamma-butyrobetaine hydroxylase 1)
- C14orf132 (chromosome 14 open reading frame 132)
- CEACAM5 (CEA cell adhesion molecule 5)
- CLCA4 (chloride channel accessory 4)
- COL4A6 (collagen type IV alpha 6 chain)
- CPB1 (carboxypeptidase B1)
- CRCT1 (cysteine rich C-terminal 1)
- CRYBG1 (crystallin beta-gamma domain containing 1)
- DENND1A (DENN domain containing 1A)
- F2RL1 (F2R like trypsin receptor 1)
- FABP4 (fatty acid binding protein 4)
- FZD7 (frizzled class receptor 7)
- HEPH (hephaestin)
- HHEX (hematopoietically expressed homeobox)
- HOXA5 (homeobox A5)
- IGF2BP3 (insulin like growth factor 2 mRNA binding protein 3)
- IKZF1 (IKAROS family zinc finger 1)
- IL7R (interleukin 7 receptor)
- IVL (involucrin)
- LEPROTL1 (leptin receptor overlapping transcript like 1)
- LRRC17 (leucine rich repeat containing 17)
- MDK (midkine)
- MTCL1 (microtubule crosslinking factor 1)
- MTUS1 (microtubule associated scaffold protein 1)
- NCK1 (NCK adaptor protein 1)
- PI3 (peptidase inhibitor 3)
- PLCB4 (phospholipase C beta 4)
- RRAGD (Ras related GTP binding D)
- RRS1 (regulator of ribosome synthesis 1)
- SERINC5 (serine incorporator 5)
- SFRP1 (secreted frizzled related protein 1)
- SNAP25 (synaptosome associated protein 25)
- SOX4 (SRY-box transcription factor 4)
- SPARC (secreted protein acidic and cysteine rich)
- SPRR3 (small proline rich protein 3)
- TFPI (tissue factor pathway inhibitor)
- VCAN (versican)
- ZNF292 (zinc finger protein 292)
